CA-31-EV03_1uM
Homo sapiens, Harmonizome dataset NIBR DRUG-seq U2OS MoA Box Gene Expression Profiles

Dose=1uM (Novartis)

Set type: drug perturbation
Association: gene-drug perturbation associations by differential expression of gene following drug perturbation
Measurement: gene expression by RNA-seq

Increased expression (5):
MYL6, RPS29, MTHFD1, RPL36A-HNRNPH2, TIMM8B

Decreased expression (5):
SERF2 GAA SYCP2 JPT1 PTDSS1
